Organism: Homo sapiens
Source: CM4AI KOLF21J CRISPRi Gene Perturbation Atlas, Harmonizome

Up-regulated genes (274):
A3GALT2, ABCA4, ABCA8, ACKR5, ADGRA1, ADGRE3, AGXT2, AKAP6, AKR7L, ALDH3A1, ALOX12B, ANKIB1, ANKS4B, ANXA9, ARL5C, ARX, ASB10, ASCL2, ATP2B3, AVIL, B3GAT2, BCL2L15, BHLHA9, BMP3, BPIFB1,
BTBD16, C1QL2, C2orf66, CAMK4, CARD18, CARD9, CCDC154, CCDC43, CCDC50, CCDC88B, CCL15, CCNY, CD58, CDK20, CERK, CERKL, CFAP47, CFAP54, CFAP74, CHRNB3, CHRNG, CHST5, CLEC7A, CMPK2, CRH,
CRTAM, CRYAA, CST9, CXCR4, CYP4A11, DAO, DBH, DDI2, DHH, DMAP1, DMTN, DNAH12, DNAH14, ELOA2, ERBIN, EVPL, EXOC1L, EXOC3L4, EZH2, FABP1, FAM117B, FAM81B, FAM90A12, FAM9B, FBXO39,
FCGR3B, FCN1, FGL2, FHIT, FOXC2, FOXE3, GADL1, GBA3, GFOD1, GGT6, GGTA1, GH1, GLYATL1B, GNAI3, GNG13, GOLGA6A, GOLM2, GPR179, GPR61, GPRASP3, GRIN3B, GYPB, H3-3A, HAS1, HIC1,
HIGD1C, HIPK4, HLX, HORMAD1, HSPB6, ICAM2, IER5L, IGF2BP1, IGFL3, IL22RA1, IL31RA, IL9R, IMPG1, INPP1, IRF5, ISLR2, IVNS1ABP, IZUMO2, JAML, KCNA6, KLF2, KLHDC1, KLK4, KLRF1, KLRK1,
KRT13, KRT15, KRT16, LDAH, LGALS14, LGALS2, LGALS7B, LRRC31, LRRN4, LRTM2, LSP1, LTB4R2, LVRN, MAEL, MAP7D1, MAS1, MCM9, MEIOSIN, MESP1, MFAP5, MITF, MMP12, MRPL52, MS4A5, MTREX,
MYH4, MYL7, NLRP14, NPR3, NT5C3A, NUMB, OAS3, OR14K1, OR2J3, OR3A3, OR7D2, OR8D4, OTOA, P2RY1, PAPOLB, PAX7, PCDHB1, PCDHB10, PCDHGA2, PDE4A, PDE6G, PLAAT4, PLEKHA6, PLGLB2, PNLDC1,
POU2AF1, POU3F2, PPBP, PPP1R3A, PRPH, PRR22, PRR7, PRSS21, PRSS33, PRSS55, PSG8, PTCHD4, PTGFR, PTGS2, PTPN20, PUS1, QNG1, RAB2A, RAB6D, RAD9B, RAX, RBM15, REXO5, RFFL, RFX6,
RHOXF2, RIMBP3C, ROBO4, ROPN1B, RRH, RYR2, SCNN1B, SCYL2, SDAD1, SELENOI, SERPINB1, SERTM1, SH3KBP1, SHD, SIAH3, SIX3, SLC10A6, SLC17A8, SLC25A24, SLC25A31, SLC35G5, SLC4A10, SLC5A5, SMIM28, SMKR1,
SNRNP200, SPATA31C2, SPPL2A, ST6GALNAC1, STOML1, SYCP2, TBATA, TBC1D10C, TBPL2, TCF21, TFEC, TLR6, TMEM147, TMEM95, TMIGD3, TPPP3, TPSB2, TRAF3IP2, TRAF3IP3, TSPAN18, TSPO, TSSK1B, TTC16, TUBA3E, TVP23B,
TXNDC11, TXNDC8, UCHL5, UGT1A6, UROS, USP54, UTS2, VAX2, VCX3B, VXN, WEE2, WFDC9, WNT8B, XK, YPEL1, ZBED6, ZC2HC1B, ZC3H12B, ZFAT, ZIM3, ZNF251, ZNF256, ZNF695, ZNF804A

Silenced gene: SPTBN2
